Set: CPC003 PC3 24H-malonoben-10.0
Species: Homo sapiens
Database: Enrichr library LINCS L1000 Chem Pert
Set type: genes differentially expressed after treatment with a drug or compound
Resource: https://clue.io/

Up-regulated or higher (122):
ACP1, ADCY2, ADCYAP1, ADH1B, ADH5, AKR1C2, AKT1, ANP32A, AP1S1, APOE, AQP1, ARID1A, ASRGL1, ATF1, ATP1A1, ATXN10, BAP1, BAX, BCKDK, BCL2L14, BCR, BUB1, C2CD5, C5, CALM1,
CAT, CAV2, CAV3, CBLL1, CCL25, CCNA2, CCND1, CD40, CDC5L, CDH3, CDHR1, CDKN2D, CEP72, CEP76, CEP83, CFH, CHMP4A, CHRNA9, CLDN7, CNKSR1, CNTN1, COL1A1, COL8A2, COQ8B, CORO2B,
CORT, CPA4, CROCC, CRY2, DBH, DCAF10, DCHS2, DNAH9, DNAJC16, DNMT3L, DPM2, DSE, DSG1, DTX3, DYRK1A, EHD1, ELAVL1, EMC7, EPN2, EPOR, ERLIN1, EZH1, FGF21, FOXE1, FOXF1,
FOXRED2, FRYL, FSCN1, GABRA3, GATD3, GCFC2, GDI2, GREM2, GRID2, GTSE1, H4C1, HRH3, HSD17B11, JUN, KCNN4, KIF2C, MAGEB2, MAIP1, MNAT1, MPIG6B, MRPL15, NAXD, NUBP2, OR2B2, PHKB,
PKP3, POLD4, PPP2R5D, PRKAG2, PTK2B, PTPRC, PTPRO, RBM15B, RPA2, SDHAF3, SLC27A3, SMC1A, SNCA, SSBP2, TRAPPC3, TRIM13, TRMO, TTC23, UBQLN2, UNC93B1, VWA7, YJU2

Down-regulated or lower (128):
CDH18 ACTA1 COPZ2 APPBP2 FRAT2 COL5A1 COX5B GAS7 COPZ1 EPHA4 MYO1F ALOX12 TRAPPC6A MYL9 ANKLE2 MTA1 BCL6 NR4A2 PHGDH PGGT1B GPLD1 LSR GABBR1 ARL1 MAPKAPK2
DCAKD ATP6V1D CALU GPR137 CYP2C9 TBC1D1 KCND3 DNPH1 ATP5MJ FGFR2 FUBP1 AKTIP BCAR3 AMH CES3 SACK1E PTPRC CASK SPAG7 APAF1 ANKHD1 GML GFI1B IKBKE FLJ11292
CSGALNACT2 AHCYL2 EIF4G1 APOA1 FOLH1 H2AZ2 CDKL5 ATP2A3 CNOT4 AIF1 ZSCAN2 CDC16 LAGE3 GABRG2 H2AC6 ALOX12B DBN1 NTRK2 GK PSME2 ARAP3 CR2 ADCY1 CDC14A PEX11A
TRAM2 KNOP1 ACTB ATP8B4 ANO10 AURKA PAFAH1B3 OR7A5 ACTR5 STAT5B ANKRD12 CRK CLDN11 FXYD3 LHCGR CHRNA4 ASB1 ATP6V0A1 CCNK SMIM2 COX6A1 DEGS1 NENF CXCR5 ELAC1
GTF2A1 GPX7 ARMC8 WASF3 ADGRE3 GUCY1A2 AMD1 EGFR EED DLX4 PMS2P5 CD47 ARHGDIB H2AC4 ADAM5 ASTN1 DPY19L2P2 CDC123 IFFO1 ASNS ITCH COL4A6 MPZL1 ITIH4 MBTPS1
H2AC8 OXCT1 DUSP3
